Organism: Homo sapiens
Source: Harmonizome dataset Tahoe Therapeutics Tahoe 100M Perturbation Atlas
Set type: drug perturbation
Association: gene-drug perturbation associations by differential expression of gene following drug perturbation
Measurement: gene expression by RNA-seq

Increased expression (100):
COL1A1, FN1, HLA-B, COL1A2, AHNAK, COL6A2, PALM2AKAP2, ZC3HAV1, EXT1, HSPA5, NAV1, RRBP1, COL7A1, COL5A3, CEMIP, ABL2, PARP14, SMAD3, HSP90B1, TPT1, COL4A2, SPOCK1, RABGEF1, SP100, EIF4G3,
TRIO, RALY, TPM4, TASOR2, SQSTM1, LYST, FAT1, BIRC6, HIVEP2, IFIH1, EEF2, TAF1, FRMD4A, IQGAP1, CALU, JARID2, PPIB, SMYD3, RAB7A, MLPH, HDLBP, PMEPA1, TGFB1, DYNC1H1, ACTG1,
INHBA, RIGI, ACTN1, HPCAL1, UTRN, ARHGAP35, MED13L, HLA-C, COL5A1, ANKRD11, FUS, KIAA1217, THBS1, XRCC5, KYNU, SOD2, PTPRG, POLR2A, PCBP3, P4HA2, LARP4B, MACF1, DSCAM, MYO9B, ARHGAP21,
BICD1, AOPEP, GNB1, SIPA1L3, PLEC, ZNF217, PTMA, SVIL, CPNE1, SRSF6, TRMT11, SKI, AKAP12, GOLIM4, PRKCE, PTPRF, ABTB2, STAT1, TNNC1, PPFIA1, SMOX, TGFBI, MOCOS, VPS53, ZNFX1

Decreased expression (100):
NDRG1, STC1, PSD3, MT2A, GBE1, FNDC3B, LDHA, SPARC, ANGPTL4, IGFBP3, VEGFA, VIM, ZBTB20, TIMP3, B2M, KMT2E, TFPI2, FTL, TIMP1, FTH1, IQCJ-SCHIP1, IFI6, ZNF292, CDCP1, RPS19,
TMSB10, PKM, RPS6, PPFIBP1, CENPF, ADNP, IFITM3, RPS3, RNF24, SNAP25, FAM162A, GAPDH, NFATC2, LPCAT2, TGM2, MTSS1, RPS12, PAG1, RBPJ, TBL1XR1, MMP12, IFI44L, SEC24A, GOLGA4, MBD5,
PLEKHA4, PHLDA1, TNS3, ZEB2, RPS17, ICAM1, BBX, RPL23, CDKN2A, INSIG2, SRP54, C1R, PCOLCE, WNT5A, RACK1, XRN1, LOC112694756, CDH13, KDM4C, TOP2A, PGK1, ASPM, P4HA1, PIAS1, KIRREL1,
FNBP4, DTNA, SKAP2, FAM13A, RPL37A, CADM1, SLIT2, RAD51B, DENND1A, BNIP3, CCNL1, FBXO42, DEPP1, SETD5, RPL36, PDGFC, ZNF148, WSB1, HSP90AB1, PHF21A, YBX1, NAMPT, GOLGB1, HLA-A, NCOA1

Set: S-Adenosyl-L-methionine (disulfate tosylate)_RPMI-7951
S-Adenosyl-L-methionine (disulfate tosylate) perturbation in RPMI-7951 cell line (Tahoe Therapeutics)
